MCF7 CYCLOCYTIDINE HCL 1ΜM 24H
Homo sapiens, Enrichr library Sciplex Drug Perturbation Signatures 2025

Set type: genes differentially expressed after treatment with a drug or compound
Resource: https://jaspar.elixir.no/

Up-regulated or higher (498):
ABCA12, ABHD2, ABL1, ABLIM1, ACTG1, ACTN1, ADAR, ADD1, ADGRV1, ADIPOR2, AFF1, AGPAT3, AHCYL1, AKAP9, ALDH5A1, ANK3, ANKRD50, ANLN, AP1G2, AP2B1, AP2M1, APP, AREG, AREL1, ARHGAP12,
ARHGAP21, ARIH1, ARL6IP1, ASPM, ATMIN, ATP6V1G1, ATRX, ATXN7, ATXN7L1, B2M, BARD1, BASP1, BAZ1A, BAZ2A, BAZ2B, BCAS1, BMP7, BMPR2, BPTF, BRCA2, BRI3BP, BRIP1, BRK1, BRWD1, BTBD9,
BUB1, CACNA1D, CALM1, CALM2, CAMK1D, CANX, CBX3, CBX5, CCAR1, CCND1, CCT2, CCT3, CCT4, CD2AP, CDC14A, CDK17, CDKN1B, CDPF1, CDR2, CDV3, CENPF, CEP128, CEP350, CEP55, CHD4,
CHKA, CHLSN, CKAP5, CLSPN, CLTB, CMSS1, CMYA5, COX5B, COX6A1, COX6B1, CPNE3, CSDE1, CSPP1, CTBP2, CTNND2, CUL2, CYRIB, DBI, DCAF5, DCAF7, DCDC2, DDIT4, DEK, DENND1B, DHX29,
DICER1, DIP2B, DIS3L2, DNAJC22, DNMT3A, DPP7, DSCAM, DSPP, DST, DSTN, ECE1, EEA1, EIF2AK2, EIF3A, EIF3B, EIF3J, EIF4G1, EIF5AL1, ELAPOR1, ELOVL7, ELP2, EMC4, ENO1, EP400, EPC1,
ERBB3, ERC1, ERC2, ERLEC1, EXOSC10, EYA2, FAF2, FAM168A, FAM168B, FASN, FBP1, FBXW7, FHIT, FKBP4, FKBP8, FLNA, FREM2, FUT8, GALNT11, GAPDH, GART, GATA3, GGPS1, GLI3, GMPS,
GNAS, GNPTAB, GOLGA4, GOLGA8B, GOLGB1, GPD2, GRB2, GREB1, GSN, GTF2I, GTF3C4, H2AZ2, HACD3, HDGF, HDLBP, HEATR6, HELZ, HIPK2, HLA-E, HMGB1, HMGN1, HNRNPA1, HNRNPA2B1, HNRNPR, HNRNPU,
HRNR, HS3ST3A1, HSP90AA1, HSP90AB1, HSP90B1, HSPA4L, HSPB1, HSPD1, HSPH1, ICA1, IER3, IFI27, IFI6, IGF1R, IGFBP5, ILF3, INTS2, IQANK1, IQGAP1, IRF2BPL, ISG15, ISG20L2, ITGAV, ITGB4, ITPR2,
ITSN2, IWS1, JPT1, KDELR1, KDM1A, KDM5B, KHSRP, KIAA0319L, KIDINS220, KIF11, KIF14, KIF5B, KLF6, KMT2A, KNL1, KPNA2, KPNA6, KPNB1, KRI1, KRIT1, KRT18, KRT8, KRT80, LAMP2, LARP4B,
LATS2, LDHA, LGALS3, LGALS3BP, LMAN2L, LMBR1, LMNA, LOC112694756, LPGAT1, LRRC58, LRRFIP1, MAN2C1, MAP3K20, MAP4K5, MAPK1IP1L, MARVELD2, MAST2, MAST4, MAVS, MBNL3, MCCC2, MED13, MFSD8, MIPOL1, MKI67,
MLEC, MPP2, MRPL10, MRPS18B, MTHFD2, MTMR3, MTSS1, MXD4, MYO5A, MYO9A, N4BP3, NBEAL1, NBPF1, NBPF14, NCAPG, NCAPG2, NDUFS1, NEBL, NECAB1, NEDD4, NEDD4L, NEO1, NHP2, NKAP, NOL10,
NONO, NPM1, NPTN, NQO1, NR2F2, NRAS, NRIP1, NSD1, NUCB2, NUCKS1, NUSAP1, OAS3, OFD1, OGFR, ORAI2, OSBPL9, PA2G4, PABPC1, PAPOLA, PARP14, PARP4, PCNX2, PDE4D, PDE7A, PDXK,
PFKP, PFN1, PHACTR2, PHTF1, PKIB, PLCB1, PLOD2, PNKD, POLK, POTEF, POU2F1, PPP1R12B, PPP2R5C, PRCC, PRDX5, PRICKLE2, PRKAR1A, PRKAR2A, PRKCA, PRLR, PROC, PRPF4, PRR11, PRRC2C, PSMA7,
PSMD1, PSMD2, PSMD6, PSME1, PTGR1, PTK2, PTMA, PTMS, PTPN1, PTPRA, PXDN, RAB31, RAB35, RABEP1, RAD21, RAD23B, RAD51C, RALGPS2, RASSF3, RB1CC1, RBBP5, RBM15, RBM3, RCOR1, RDH11,
RDX, REPS1, RERE, REST, REV1, REV3L, RHOA, RHOBTB3, RHPN2, RLF, RNF10, RNF19A, RNF213, RNF216, ROCK2, RPL15, RPL31, RPL35A, RPL4, RPL6, RPS16, RPS19, RPS27, RPS6, RPS8,
RRM2B, RSF1, RSRC2, RYBP, SAMD1, SBNO1, SCD, SCLT1, SCUBE2, SEC31A, SEL1L, SENP6, SERBP1, SERPINA2, SET, SETX, SF3B1, SF3B2, SGCG, SH3BP5, SH3GLB2, SIDT1, SIL1, SKAP2, SLC19A1,
SLC25A24, SLC38A1, SLC39A9, SLC4A10, SLC4A7, SLC6A14, SLC71A2, SLC7A2, SMAD3, SMAP1, SMC3, SMC4, SNRNP25, SP100, SP3, SPRED2, SPSB1, SPTSSB, SQLE, SRP14, SRPK2, SRRM1, SRRM2, SSH2, STAT1,
STC2, STK4, SUPT16H, SYNE2, TACC1, TAF3, TAGLN2, TANC2, TAOK1, TASOR2, TCEAL4, TCF12, TCF7L2, TEAD1, TET2, TFF1, THADA, THBS1, THUMPD1, TK1, TMBIM6, TMED4, TMEM135, TMEM164, TMEM18,
TMEM184C, TMF1, TMSB10, TMSB4X, TOMM70, TOP2A, TOR1AIP2, TPD52, TPR, TRIM37, TRIM56, TRPC4AP, TTC3, TTF1, TTF2, TUBA1B, TUBB, TUG1, TUT7, TXNIP, UBAP2L, UBE2G2, UBE2Z, UBL4A, UBN1,
UBR1, UBR3, UGCG, UNC13D, USF3, VPS13C, VPS72, WASF2, WDHD1, WDR33, WDR45, WWC2, XRCC5, YTHDF1, ZC3H13, ZC3H3, ZFP36L2, ZFR, ZKSCAN1, ZMYND8, ZNF106, ZNF217, ZNF804B

Down-regulated or lower (500):
ABCC3, ABL2, ACTN4, ADAMTS19, ADCY1, ADCY9, ADNP, AGAP1, AGR2, AGR3, AKAP10, ALG3, AMZ1, ANAPC16, ANKIB1, ANKRD27, ANKRD28, ANKS1A, ANKS1B, APBB2, APPBP2, AQR, ARFGAP2, ARHGAP44, ARHGEF12,
ARID1A, ARID1B, ARSG, ASCC2, ASH1L, ASTN2, ATG5, ATOSA, ATP11C, ATP5MJ, ATP6V0A1, ATRNL1, ATXN2, AUTS2, BBLN, BCAS3, BCAS4, BCL2L11, BICD1, BIRC6, BSG, BTBD1, BTF3L4, CA12, CA4,
CALML5, CAMKMT, CAPZA1, CC2D1A, CCDC122, CCDC170, CCNC, CCSER1, CD81, CDH15, CDK19, CDK6, CDKAL1, CDYL, CELSR2, CFAP161, CHD7, CKAP2L, CLASP1, CLDN7, CLEC16A, CLIP1, CLSTN2, CMC2, CMTM6,
CNKSR3, CNOT1, COG5, COL4A5, COP1, COPS6, COX6C, COX8A, CRIP2, CTNNA1, CTSD, CUEDC1, CUTA, CUX1, DCAKD, DCPH1, DDOST, DDX39B, DEPDC1B, DHFR, DHX30, DIP2A, DIP2C, DLC1, DLG1,
DLG5, DNAJC1, DNAJC2, DOCK1, DOCK10, DOCK4, DOCK6, DOCK7, DPH6, DTNA, DTNBP1, DYNC1H1, DYNLL2, DYNLRB1, EAPP, ECT2, EEF1A2, EEF2, EEIG1, EHD1, EIF3E, EIF4B, ELOF1, EMCN, EMP2,
ENOSF1, ENSA, EPB41L5, EPRS1, EPS15, ERBB4, ESYT1, EVL, EXT1, EYA3, FAF1, FAM193B, FAU, FBXL18, FBXL20, FBXW11, FER, FHIP1A, FLYWCH1, FOXK1, FOXP1, FXYD3, FZR1, GABPB1, GABPB2,
GALK2, GAN, GATAD2B, GCN1, GDI2, GFRA1, GIT2, GLRX3, GNA14, GNPDA1, GPAA1, GPATCH8, GPC6, GPHN, GPR137C, GRHL2, GRN, GULP1, GUSB, GYS1, H1-10, H2AJ, H2BC5, H3-3B, HAT1,
HEATR1, HERC1, HEXB, HID1, HM13, HMCN1, HMGCR, HNRNPH1, HYOU1, IDH2, IGFBP4, INPP4B, IRS1, ITPK1, JARID2, JMJD1C, JUP, KAZN, KCNK1, KIAA1671, KLHL20, KNTC1, KRT19, KYNU, LARGE1,
LATS1, LDLR, LDOC1, LHPP, LIMS1, LLGL2, LPP, LRBA, LRCH1, LRIG1, LRP1B, LTBP3, LYPD6B, MACF1, MACROD2, MALRD1, MAML3, MAP4, MAP7, MAPK6, MARCHF1, MARK3, MAU2, MBOAT1, MBOAT7,
MCM8, MED12L, MED13L, MGAT5, MIA2, MIS18BP1, MLLT10, MMP16, MRFAP1, MROH1, MSH3, MTA3, MTCH1, MYO10, MYO1E, MYO5C, N4BP2L2, NALF1, NAV1, NCAM2, NCKAP5, NCOA3, NCOR1, NCOR2, NEK1,
NFAT5, NFATC2, NINL, NOL4L, NPAS3, NPLOC4, NR2C2, NR6A1, NRP1, NSD2, NSMCE2, NT5C3A, NUDCD3, NUP210, OAZ1, OGA, ORC4, OSBPL10, OSGIN2, P4HB, PACS2, PAK4, PAN3, PARD3, PARP6,
PATJ, PBX1, PBX3, PCBP2, PCDH7, PCED1B, PCNT, PDK3, PDSS2, PER2, PHF14, PI4KA, PICALM, PIGU, PIP5K1A, PITPNA, PKD1, PLXDC2, PMEPA1, POC1B, POFUT1, POLDIP3, PPIB, PPM1D, PPM1H,
PPP1R13B, PPP1R2, PPP3CA, PPP4R1, PPP4R3B, PPP6C, PPP6R3, PRKCE, PRKG1, PRMT7, PRPF40A, PRPF6, PRRC2A, PRRC2B, PRSS23, PSEN1, PSMA5, PTPN12, PTPN3, PTPRG, PTPRJ, PTPRK, PTRH2, QKI, R3HDM1,
RAB6A, RAB7A, RAD51B, RANGAP1, RARS1, RASSF8, RBBP4, RBM14-RBM4, RC3H2, RERG, RFX3, RGS3, RGS6, RILPL1, RMND1, RNASE12, RNF115, RNF13, RNGTT, ROCK1, RPL13A, RPL27, RPL30, RPL37A, RPL38,
RPL8, RPLP1, RPLP2, RPN2, RPRD2, RPS10, RPS21, RPS29, RPS3, RPS5, RRBP1, RSU1, RTF2, SAP130, SAPCD2, SART3, SATB2, SCYL1, SDK1, SEC22A, SEC23A, SETBP1, SETD5, SF3B3, SFTPA2,
SFXN2, SGMS1, SH3GL1, SHANK2, SHISA9, SIAH2, SINHCAF, SIPA1L3, SKA2, SLC24A3, SLC25A29, SLC25A5, SLC39A11, SLC44A2, SLC6A4, SLC7A5, SMARCC1, SMC6, SMG1, SMG7, SMYD3, SNRNP200, SNRPD2, SPATS2, SPPL2B,
SRGAP1, SRGAP2, SRMS, STARD13, STAT2, STC1, STRBP, STX8, SUCO, SULF2, SUMF1, SVIL, SWAP70, SYAP1, SYMPK, SYNGR2, SYT1, SYTL2, TAF15, TAF2, TAMM41, TANK, TBC1D5, TBC1D9, TBCD,
TBL1X, TBL1XR1, TECPR2, TENM3, TEX14, TGFB1, TGOLN2, THEM6, THRAP3, THSD4, TIAM1, TLE1, TMCC1, TMED3, TMED8, TMEM120B, TMEM131, TMEM178B, TMEM64, TMTC2, TNPO2, TNRC18, TOP6BL, TPD52L1, TPD52L2,
TRA2A, TRAP1, TRIM33, TRIO, TRPM7, TRPS1, TSC22D2, TSPAN31, TTLL10, TUFM, UBA1, UBA2, UBE2D2, UBE2E2, UBE2G1, UBE3C, UBE3D, UBR4, UBR5, UNK, UQCC1, UROS, USP15, USP25, USP32,
USP33, UTRN, VDAC2, VKORC1L1, VPS13B, VPS51, VTI1A, VWA8, WAPL, WDPCP, WDR37, WWOX, WWP1, XPO5, XXYLT1, YY1AP1, ZC3HAV1, ZER1, ZFAND3, ZNF292, ZNF516, ZNF566, ZNF652, ZNF668, ZNF680
